# LAPTM4A

Organism: Homo sapiens
Source: Harmonizome dataset CM4AI KOLF21J CRISPRi Gene Perturbation Atlas
Set type: gene perturbation
Association: gene-gene perturbation associations by differential expression of gene A following perturbation of gene B
Measurement: gene expression by RNA-seq

lysosomal protein transmembrane 4 alpha. This gene encodes a protein that has four predicted transmembrane domains. The function of this gene has not yet been determined; however, studies in the mouse homolog suggest a role in the transport of small molecules across endosomal and lysosomal membranes. [provided by RefSeq, Jul 2008] (NCBI Entrez Gene Database, 9741)

Increased expression (218):
TEX53, KCNJ4, BSND, TGM3, ALPG, NR4A3, C17orf107, ADRB1, LOC124900192, SRGN, TRPM5, TNFAIP6, RERGL, CD6, CRYGA, SFTA2, CNR2, OTP, NUTM2A, TDRD9, RASD1, DEFB134, ABCC11, GPR151, C8orf48,
CXorf65, FOXA1, PON1, NDST4, PLIN1, KLRK1, KNG1, DUXA, PI16, TMEM191B, WT1, SLC39A4, GFI1, CYP4F12, ADAMTSL2, GUCY2F, GNAT3, OCSTAMP, OR1L6, TNIP3, C19orf67, FAM86B2, AADACL4, DAPP1, PAX9,
SIGLEC8, ARHGAP36, HSD3B2, DMRTC1B, SIGLEC6, SLC28A3, DAO, H2BW1, FREY1, SEPTIN14, PTH1R, UNC93A, MCHR1, PLCZ1, CEACAM5, MEIOSIN, CFAP299, CFAP276, LRTM3, SPATA31G1, SPATA31H1, LITAFD, PPIAL4H, WASL-DT, WASH8P,
H4C12, CAMK2A, DOK2, FCMR, DMP1, CDX2, FPR1, RAET1E, COL19A1, MYO7B, TXLNB, SLC5A1, ZNF575, AWAT2, MYH13, SELL, GATA5, DYNAP, ACE2, MOV10L1, LRRC72, IL1R2, SLC12A3, FGD2, DLX4,
CHRM4, NIM1K, CT55, LCT, EXTL1, POF1B, UBQLNL, UBQLN3, DQX1, FNDC9, NACA2, PMP2, ADGRF4, SLC7A4, EPO, ALOX15B, TRIM29, PRSS54, GPR50, PHOSPHO1, ADGRA1, C11orf91, ANKRD20A1, PLA1A, KLK2,
PRPH, DLX5, ORM2, SERPINB3, DRC7, ALOXE3, P2RY13, DRD3, KRT222, CHST5, SLC32A1, GOLGA6D, WFDC8, TRADD, HUS1B, PSKH2, PHACTR3, CLCA1, KRTAP5-8, ANXA1, MPL, ANXA3, ANGPTL6, TLDC2, CPLX3,
ETV2, NPR3, AMELX, C2orf78, METTL21C, GGN, ZNF804A, ERAP2, OR6J1, VSX1, KRT78, ADAT3, GNG13, LAMP3, GPR101, TPRX1, RNF103, MAPK8IP2, MYO7A, GAPDHS, MTMR10, UBE2F, CTRL, DHX57, PKP4,
SYNPO2L, GCHFR, ECPAS, EIF3CL, CEP57L1, BCORL1, TMIGD3, ARRB1, CSNK1E, STAT2, CEP83, IL31RA, MAP3K12, PTPN14, NOS2, NAT16, FAM90A1, LEF1, COL20A1, OVGP1, HLA-DRB1, GARIN5A, MIA, PPIF, CHTF18,
TTC3, POLH, SCG3, CLPB, TJP2, PPP2R2A, FAM222A, IAH1, VPS35L, POLDIP3, AKIP1, UEVLD, TPRG1L, MCUR1, EPS15, NEURL1B, HERC4, STK17B

Decreased expression (97):
PCDHGB6 RAB3IL1 GABRG1 LOC124902436 LHCGR GLB1L HLA-DPA1 IRX3 ADAM29 TMIGD2 CALML6 RIMBP2 SON SUV39H1 DEFB131B GC IMPG1 BLNK SLC22A14 TPBGL PDE6A CD1D SLC22A11 SH2D4B HTR1B
ACSBG2 UTS2R LAPTM4A CXCR6 OR56A3 LRRK2 ASIC3 OR2F1 C12orf42 RUNDC3A DR1 RAB40B TOP3A PHAF1 IGSF5 ZBED11 GSTM4 CCDC18 GPRIN3 MDM2 PET100 OXR1 MRC2 ESCO2 KCTD8
RGS22 PPP1R26 ING4 TFRC CCNE1 CCER2 UQCC1 ZSCAN29 ZNF395 ECT2L ZNF83 WAS COTL1 SLC28A1 RGPD6 KPNA7 DCAF11 SIDT1 NBPF8 B3GALT1 GLDN SPDYE16 KCTD4 FBXO4 SALL1
GRN ZNF512 TMEM106C ZNF205 PRLR ECHDC1 SPINK8 GPRIN1 PDLIM3 PPP1R11 ZDHHC3 ARHGEF10L EME1 SRD5A1 USP36 BET1L KAT14 CNTN4 PKD1L2 TNFSF11 NASP UTP23
